Organism: Mus musculus
Source: Enrichr library RNAseq Automatic GEO Signatures Mouse
Set type: genes differentially expressed between conditions of a GEO RNA-seq study

Up-regulated or higher (250):
Apol9a, Rnd1, Nr1h3, Smox, Prdx5, H2-Q10, Inka2, Tmem53, Ifngr1, Pml, Chi3l1, Gm10309, Fgf2, Serpinb1b, Ccne1, Aen, Traf3ip2, Gstt1, Ldha, Ascl2, Ripk2, Epb41l1, Prkar1b, Il21, Tns4,
Hmgn5, Dtwd1, Mdm2, Cdc6, Aaas, Bbln, Tuba1c, Nkx2-9, Errfi1, Ctps1, Fah, Gprc5d, Tinagl1, Bcar1, Lrrc32, Ptges2, Gatb, Sbsn, Fas, Cacna1i, Rffl, Gstt4, Ugt1a6b, Tubb4b, Pgd,
Hp, Cfap43, Gm15501, Sod3, Mctp2, Arl14epl, Gm9574, Robo3, Ninl, Plpp3, Trim11, Saa2, Nedd4l, Rasgrp3, Helz2, Sav1, Lrg1, Sod2, Nod1, Lrrc8d, Cdc45, Cutal, Gng12, Fcgbpl1, Rrm2,
H2-Q4, Lratd1, Tmigd1, Maff, Epas1, Ptchd4, Insyn2b, Mab21l3, Frmd8, Tsku, Nav2, Tapbpl, Mak16, Orm2, Vegfc, Akr1c18, Sp9, Nfkbiz, Zc3h12a, Itgb7, Zfp697, Ube2s, Dclre1b, Clu, Retsat,
Serpina3n, Saa4, Serpina3i, Cx3cl1, Il1rap, Apol6, Rasl11a, Gclc, G6pdx, Gm7361, Slc25a10, Slco3a1, Asic2, Cdca7l, Cisd3, Gm5627, Slco2a1, Csrnp1, Anxa3, Mthfd1, Gm19684, Nadk, Rangap1, Chtf18, Gfpt2,
U90926, Notum, Nipal4, Lcn2, Steap2, Gvin-ps2, Lgals3bp, Atoh8, Gm27193, Lbp, Tcf19, Ddx24, Dio3, Slpi, Serpina3c, Ngf, Lif, Pgp, RP24-560O24.2, Heg1, Procr, Sytl2, Angptl4, Stc1, Tubg1,
Haus5, Pidd1, Ankrd55, Slc10a6, Mab21l4, Tiam1, Acox1, Gm15242, Ptgs2, Slc6a17, Ier3, Ier5, Stip1, Plaur, Ilf2, Ndc1, Naaa, Mid1-ps1, Ptp4a3, Pdk4, Orm1, Cxcl3, Met, Bdkrb1, Pcdh1,
Kmt5a, Map3k6, Hk1, Fabp7, Ptprk, Spink5, Slc43a3, Cyb5a, Ptx3, Ets1, Map3k5, Kcnk10, Thyn1, Napepld, Hivep3, Timp1, Cebpb, Spry3, Serpina3m, Sdk1, Ampd3, Hipk2, Cxcl1, Fcor, Ndufa12,
Kifc5b, Ereg, Gjb4, Arrb1, Gcnt2, Elf3, Serpine1, Pkmyt1, Fosl1, Fth1, Camp, Inf2, Zfp281, Csf3, Ell, Tmem176a, Cdc25a, Trib1, Igfbp7, Sqor, Celf4, Ddr1, Mcm10, Agpat3, Gda,
Phlda1, Gypc, Cdkn1a, Cfb, Tmem176b, Cfap69, Orai2, Cebpd, Stx6, Micall2, Sdc1, Kif21a, Ruvbl2, Afap1l2, Slc25a37, Btg2, Niban2, Ampd2, Acaa1b, Vnn1, Dcxr, Ppa1, Susd6, Adm, Ehf

Down-regulated or lower (250):
6820431F20Rik, Abca9, AC152063.15, Acot2, Acss1, Adgrl3, Adora2a, Agap1, AI464131, Ak3, Aldh1l2, Angptl1, Ank2, Apobr, Arhgef9, Arl14ep, Arl5b, Aspn, Asxl3, Atf5, Atp2a3, Atrnl1, B3gnt9, B4galt4, Bace1,
C1qtnf1, C1qtnf2, Cask, Cavin3, Cbfb, Ccdc3, Ccdc8, Ccn4, Cd34, Cd72, Cdkn1c, Cercam, Chst2, Cilp, Cirbp, Clcn5, Cldn1, Cmklr1, Col15a1, Col16a1, Col6a3, Col8a2, Copz2, Coro2b, Coro7,
Cplx2, Cpxm1, Crls1, Ctdsp2, Cthrc1, Cyb5r1, Cyp51, Dact1, Dbp, Dennd4a, Dip2c, Dkk3, Dlg2, Dnm1, Dnmt3a, Dpt, Dync2li1, E130114P18Rik, Ebpl, Eef2k, Efhd1, Eif2s2, Eln, Elovl6, Emid1,
Enox1, Eva1b, Eya1, Fam110b, Fam20a, Fam76a, Fbn2, Fbxo10, Fkbp7, Fzd1, Fzd2, Gab1, Gabbr1, Galnt16, Gas1, Glce, Glis2, Glrb, Gm12057, Gm28035, Gm6483, Gm7416, Gm8675, Gpcpd1, Gper1,
Gpr27, Gprasp2, Gpsm1, Grb10, Grik5, Gsc, Gulp1, Gxylt2, H1f0, Habp4, Hcfc1r1, Herpud2, Hmgcs1, Hsd17b1, Ift88, Igdcc4, Igfbp5, Igfbp6, Igsf10, Il11ra1, Il17d, Irx3os, Itga11, Itga8, Itgax,
Itm2a, Jazf1, Jdp2, Kcne4, Kcnh2, Kcnt2, Kctd12, Klf2, Lgr5, Lonrf2, Lrrc17, Lrrc4, Lsm14a, Lsp1, Ltbp4, Man1c1, Marchf9, Mcu, Mcur1, Mecom, Megf6, Meis1, Meox1, Mertk, Mpped2,
Mtss2, Mvd, Mxra7, Myh2, Mylip, Myo1e, N4bp2, Ndnf, Ndufa12-ps, Nectin3, Nfic, Nkd1, Nmt2, Nr4a3, Nrbp2, Nrep, Ntng1, Ntrk2, Osr2, P2rx6, Pacs2, Pard3b, Pax1, Pcdhga3, Pcdhga6,
Pck2, Pdp1, Phf14, Phyhd1, Pigp, Pik3r2, Plekha5, Plekhg1, Plekhh3, Plxna3, Pnrc2, Pofut4, Ppp4r1l-ps, Pycr1, Ralgps1, Ramp2, Rassf8, Rcan3, Rcor3, Reep3, Rflnb, Rgs1, Rgs7bp, Rnf112, Rnpepl1,
Cabp1, Scg2, Scrn1, Selenom, Septin6, Serpinb9, Sertad4, Sesn1, Sgce, Six2, Slc7a5, Slc9a9, Sorcs2, Sppl3, Sspn, Synm, Tbl1xr1, Tcea1, Tcf12, Tdg-ps, Tdg-ps2, Tef, Tenm3, Tet3, Thsd4,
Tle1, Tm7sf2, Tm7sf3, Tmem158, Tmem229b, Tmem25, Tnrc6c, Trib3, Trim35, Trpm3, Trpm5, Ttc3, Twist1, Usp22, Vamp4, Vstm4, Wls, Xpnpep2, Zbtb47, Zeb1, Zfp354c, Zfp362, Zfp383, Zfp521, Zfta

Gene set: Adenosine A2A Resembles Osteoarthiris GSE146349 1
Study: GSE146349
